Gene list: GSE246335_1_v_2_tp53_human
Species: Homo sapiens
Database: Harmonizome dataset RummaGEO Gene Perturbation Signatures
Description: molm13 tp53+/+ co incubated anti cd33 car cell replicate na line human aml tp53 wt therapy vs molm13 tp53 / resting replicate na cell line human aml ko none (RummaGEO, )
Study: GSE246335
Link: https://rummageo.com/term-search?q=GSE246335
Set type: gene perturbation
Association: gene-gene perturbation associations by differential expression of genes across RNA-seq samples from NCBI GEO
Measurement: gene expression by RNA-seq

Increased expression (159):
AGO2, ALG3, ANAPC11, ANKH, AP1AR, ASNS, ATP2B4, B3GALNT2, BCR, BOLA3, BRAF, BRD1, BRPF3, BUD23, CA2, CCDC69, CCP110, CDC20, CDC25A, CDC73, CECR2, CENPV, CHD1, CHEK1, CIAO3,
CITED4, CNST, COG7, CRAT, CRNKL1, CSNK2A2, CTSG, CWC22, DDIAS, DDX56, DMPK, EBAG9, EEIG1, EIF1, ERI2, FAM168B, FAM78A, FANCG, FCF1, FLT3, FOXP4, FZD5, GET1, GFI1, GOLGA8A,
GPR63, GPT2, GRB10, GTF2H3, HDAC9, HDGF, HES6, HMOX2, HMX2, HRH2, HSPA14, IARS1, INO80D, INPP5D, ITM2C, KCNG1, KCTD15, KIF2C, KIF4A, KNOP1, LMNB2, LPO, LRP3, LRPPRC, LRR1,
MCM6, MDFIC, MEF2D, MINDY3, MIURF, MKRN2, MNAT1, MRPL39, MRPS25, MRPS35, MSTO1, MTHFD1L, MTRR, MTSS2, MYO6, NFATC3, NFYB, NLRC3, NOMO2, NUCB2, NUDT8, OXSR1, PBK, PER2, PHF6,
PLXNA1, PLXND1, PMS1, POC1B, PPM1E, PPP1R18, PQBP1, PRKAR2A, PRPS1L1, PRRC2A, PSRC1, RAB22A, RBFA, RDH11, RNF26, SCOC, SF3A2, SLC7A1, SLC7A5, SLCO4A1, SMURF1, SMYD2, SNIP1, SNRNP200, SNX18,
SRF, ST3GAL6, STC2, STRBP, STXBP3, TADA1, TADA2B, TANGO2, TANGO6, TCEA1, TFDP2, THYN1, TOE1, TRIM16, TRMT2A, TXNDC5, UAP1, UBE2E3, UNC5C, URI1, USP15, USP6NL, VPS72, WASF2, XAGE1A,
XBP1, XPO5, ZBED6, ZCCHC7, ZFAND1, ZNF26, ZNF512, ZNF655, ZNF7

Decreased expression (299):
ABCA5, ACADVL, ACTG1, ADA2, ADAMDEC1, ALDOC, ALG1, ALOX5AP, AMN, ANKIB1, ANKMY2, ANKRD33B, AP5B1, APOL1, ARHGDIB, ARL6IP5, ARPC5, ATL1, ATP6V0C, AZU1, B2M, BAX, BCL2L12, BCL3, BLCAP,
BST2, C3, C4A, C4B, C4orf46, C6orf120, CALCOCO1, CCDC127, CD244, CD4, CD70, CD74, CDAN1, CDC50A, CDIPT, CDPF1, CES1, CHI3L1, CHPF, CHST2, CIITA, CIMAP1B, CITED2, COQ4, COX19,
COX5B, CRAMP1, CSF3R, CTC1, CTSD, CTSZ, CXCL10, CXCL9, CYBB, D2HGDH, DCAF15, DDOST, DEAF1, DERPC, DFFB, DLC1, DMXL2, DOP1A, EDF1, EFL1, EIF2B3, ELL, ENY2, EPSTI1, F3,
FAM117A, FBP1, FBXO34, FCER2, FGD2, FGL2, FGR, FLNA, FOS, FTH1, FTL, GAA, GBP1, GBP2, GBP4, GBP5, GET4, GFUS, GLYAT, GM2A, GNS, GORASP2, GPR84, GRN, GTF2B,
GTF3C3, HAUS4, HLA-A, HLA-B, HLA-C, HLA-DRA, HLA-DRB3, HLA-E, HNRNPH2, HSP90B1, ICAM1, IDUA, IFI27, IFI30, IFI35, IFI6, IFITM3, IKBIP, INTS12, IPPK, IRF1, IRF7, ISG20, ITGAX, ITGB7,
ITM2B, JAK2, KATNBL1, KCNQ3, KLHDC7B, KLHL5, LANCL2, LAP3, LGALS3BP, LHFPL2, LRG1, LRRC14, LTO1, LY6E, LYZ, MAFK, MAN2B2, MAP2K5, MAP3K8, MCM3AP, MDM2, MICU1, MOB1A, MPO, MRM3,
MS4A6A, MSRB1, MTMR12, MTPAP, MUC1, MVP, MX1, MXD4, MYL6B, MYOF, MZF1, MZT2A, NAGA, NBPF10, NCF1, NCOA7, NDUFA1, NDUFB4, NDUFC1, NDUFS2, NDUFS4, NDUFS6, NFE2L3, NIT1, NLRC5,
NMNAT1, NOP9, NPL, OAS2, ODF2L, OPTN, PALB2, PANX1, PAPSS1, PARP14, PARP9, PCIF1, PDE4DIP, PEA15, PFKFB3, PHGDH, PKM, PKN1, PLA2G4C, PLAC8, PLGRKT, PLXNB1, PNRC1, POLR3H, POTEF,
PRDM2, PREPL, PRKRIP1, PSMA5, PSMB1, PSMB8, PSMB9, PSME2, PSTPIP2, PTPRC, PWWP2A, PYCARD, RAB3GAP1, RABGAP1L, RAP1A, RBM4, RBM6, RNASE2, RNASEH2A, RNF114, RNF213, RPL22, RPL38, RPS13, SARNP,
SART1, SAT2, SBF2, SBNO2, SCIMP, SCO2, SDCBP, SDF2L1, SEC14L2, SEC14L3, SECTM1, SELENON, SEMA4A, SERPING1, SESN1, SFTPA2, SIGLEC1, SIGLEC14, SIRAL2, SLAMF7, SLC12A4, SLC38A1, SLC41A1, SLC4A11, SMIM30,
SMPD2, SNX20, SOD2, SPHK2, SPRTN, SRGN, STAT1, STAT2, STX11, STX8, SUOX, SUPT4H1, TAF12, TAGAP, TAPBP, TARBP2, TECPR1, TFE3, TFEC, TIFA, TIFAB, TIMM22, TLR2, TMEM242, TMEM45A,
TMSB4X, TNFAIP2, TNFAIP3, TNFSF13B, TOX4, TP53, TP53INP1, TRIM22, TYROBP, UBE2L6, UBE2V1, UBXN4, UROS, VSIR, WARS1, WASHC2C, WDR89, WDR91, WSB1, YPEL5, ZBTB22, ZMAT2, ZNF185, ZSCAN25
